Artemether_SNU-423
Homo sapiens, Harmonizome dataset Tahoe Therapeutics Tahoe 100M Perturbation Atlas

Artemether perturbation in SNU-423 cell line (Tahoe Therapeutics)

Set type: drug perturbation
Association: gene-drug perturbation associations by differential expression of gene following drug perturbation
Measurement: gene expression by RNA-seq

Increased expression (100):
SOD2, MYH9, HSP90AB1, FN1, MSN, PABPC1, EEF1A1, SPTBN1, EEF2, PLOD2, PCBP2, NAMPT, USP9X, RB1CC1, HUWE1, SPAG9, ARRDC3, NT5C2, PGK1, PDE10A, CKAP5, TMSB4X, OGA, FNDC3B, HIVEP2,
MXI1, ARL6IP1, APP, NPM1, HNRNPA1, CADM1, SPARC, ANXA1, JMJD1C, MATR3, OPTN, SFTPA2, AKAP13, TSC22D2, FNIP1, ANLN, TOP2A, NAV2, UBA6, ADM, CCNL1, FLNA, HIF1A, SDC4, LAMP2,
AFF4, SERPINE1, LCORL, GLS2, PTPRJ, ITGB1, AHR, ZNF292, USP37, WDFY1, CDK19, APLP2, FMNL2, RAPGEF6, ATP13A3, MYOF, PCBP3, PUM2, NGLY1, PHIP, AFDN, DYNC1H1, SERINC1, SPOCK1, BCLAF1,
MBNL2, NOTCH2, IQGAP1, SMG1, HELZ, OGT, CTNNB1, YWHAG, CBFA2T2, FHIP1A, GAS2L3, MLLT10, ZNF654, KDM3A, PPFIBP1, ATP2B1, CANX, ZNF638, DIAPH3, CENPF, PDCD6IP, DSCAM, SCAF8, SNX14, XPO1

Decreased expression (100):
VIM, FTL, TMSB10, IER3, HLA-B, MARCKS, GAPDH, IQCJ-SCHIP1, GLIS3, TPT1, MT2A, AKAP12, FRMD4A, IGFBP3, RPS6, RPL23, RPS8, RPL37A, RPS12, RPLP1, HMGA2, RPLP2, RPL35A, RPS19, PTMA,
RPS24, HLA-A, RPL36, DCBLD2, RPL12, RPL19, EXT1, CDH13, NAV1, ZMYND8, PAPPA, FTH1, RPS3, TGFBI, AGAP1, RPS25, B2M, IL1RAPL1, S100A9, IFITM3, EGR1, TANC2, COL6A3, RPL26, HSP90B1,
P4HB, RPL9, RPL36A, GNAS, VCL, PTPRK, HSPA5, RAI14, SLC38A1, RPL35, RPL37, IGFBP7, CTSD, RPL34, GRIN2A, RPS29, RPL7A, ITGA2, IFI6, RPS4X, RPL11, IMMP2L, TMEM132D, RPL28, PSMA7,
RPS14, RPS13, MAML2, RPS27, ZSWIM6, RPS10, PKM, RPL39, SFRP1, BICC1, MAGI2, ZBTB20, DIAPH2, RRBP1, TPM4, RNF213, SLC35F3, CLMP, RPL5, RPS21, RPL31, ARPC2, SVIL, AHNAK, ASPH
